CPC005 MCF7 6H-bisindolylmaleimide iv-10.0
Homo sapiens, Enrichr library LINCS L1000 Chem Pert

Set type: genes differentially expressed after treatment with a drug or compound
Resource: https://clue.io/

Up-regulated or higher (25):
ADH5 AMDHD2 ANKMY2 APMAP ATP2B1 BHLHE40 C6orf62 CARMIL1 CDC14B CHERP COPS8 CPNE6 ECD FAIM FAM149B1 HEMK1 HLA-DRA IL16 MELK MISP PLA2G15 SNAP25 TMEM230 VCAM1 ZXDC

Down-regulated or lower (47):
- AFF1 (ALF transcription elongation factor 1)
- AGRN (agrin)
- APBB2 (amyloid beta precursor protein binding family B member 2)
- ATP6V0D1 (ATPase H+ transporting V0 subunit d1)
- ATP6V0E1 (ATPase H+ transporting V0 subunit e1)
- ATRX (ATRX chromatin remodeler)
- B3GNT1
- CA12 (carbonic anhydrase 12)
- CCDC33 (coiled-coil domain containing 33)
- CDC42 (cell division cycle 42)
- CYP2E1 (cytochrome P450 family 2 subfamily E member 1)
- EDA2R (ectodysplasin A2 receptor)
- EIF3G (eukaryotic translation initiation factor 3 subunit G)
- ERC2 (ELKS/RAB6-interacting/CAST family member 2)
- FXYD3 (FXYD domain containing ion transport regulator 3)
- GNAS (GNAS complex locus)
- HADHA (hydroxyacyl-CoA dehydrogenase trifunctional multienzyme complex subunit alpha)
- HNRNPDL (heterogeneous nuclear ribonucleoprotein D like)
- HUNK (hormonally up-regulated Neu-associated kinase)
- IFI44L (interferon induced protein 44 like)
- IL17RC (interleukin 17 receptor C)
- MOG (myelin oligodendrocyte glycoprotein)
- NPAS2 (neuronal PAS domain protein 2)
- NQO2 (N-ribosyldihydronicotinamide:quinone dehydrogenase 2)
- P2RY13 (purinergic receptor P2Y13)
- PDE4DIP (phosphodiesterase 4D interacting protein)
- PGRMC1 (progesterone receptor membrane component 1)
- PKLR (pyruvate kinase L/R)
- PLXDC1 (plexin domain containing 1)
- PLXNA1 (plexin A1)
- PPP1R14B (protein phosphatase 1 regulatory inhibitor subunit 14B)
- PPP2R5D (protein phosphatase 2 regulatory subunit B'delta)
- RFPL2 (ret finger protein like 2)
- RFX1 (regulatory factor X1)
- RGS5 (regulator of G protein signaling 5)
- RPL18 (ribosomal protein L18)
- SEC61A2 (SEC61 translocon subunit alpha 2)
- SIKE1 (suppressor of IKBKE 1)
- SLC22A1 (solute carrier family 22 member 1)
- SLC3A2 (solute carrier family 3 member 2)
- SNTB2 (syntrophin beta 2)
- SOX11 (SRY-box transcription factor 11)
- SPINK2 (serine peptidase inhibitor Kazal type 2)
- SRC (SRC proto-oncogene, non-receptor tyrosine kinase)
- SSTR3 (somatostatin receptor 3)
- WDTC1 (WD and tetratricopeptide repeats 1)
- WSB2 (WD repeat and SOCS box containing 2)
